# BRD-K10911459

Organism: Homo sapiens
Source: Harmonizome dataset LINCS L1000 CMAP Chemical Perturbation Consensus Signatures
Set type: small molecule perturbation
Association: gene-small molecule associations by differential expression of gene following small molecule perturbation
Measurement: gene expression by L1000 assay

Increased expression (376):
SCNN1B, ADPRH, TPSD1, SLC5A2, SLC6A7, OBSCN, VGLL1, HDAC11, PHKG1, ADAMTS13, SMPD2, FRMD1, WDR4, FGF6, DNAH3, GDPD3, COQ4, ADAM11, RASGRF1, SLC5A5, MAP3K10, TP53TG1, DLEC1, STRA6, CD1A,
NBR2, TREML2, DNASE1L2, ACE, TPSG1, SCAND2P, GJC2, MAP3K19, KCNJ5, TMEM143, OVOL1, PFKFB4, DNAAF8, CNTN2, DHX58, CACNA1F, LETM1, SYK, KCNF1, FRMD4A, PDIA2, FAM215A, CRYBB2, PCDHGA9, FZD8,
AQP7, NFIC, MLN, ACSF2, AMHR2, GRK1, SULT1B1, CCDC33, WWC1, ERVMER34-1, GBX1, RNASET2, OSBP2, CLDN17, GPD1, LHX3, LINC03124, BTNL8, ARHGEF5, TBC1D22A, PRRG2, RBPJL, HNF1B, KCNE2, CHST5,
TREM2, HOXB1, PXMP4, NCK2, MYCNOS, PRRG3, IFNB1, ABCD1, ZBTB7B, COX5A, MOB3B, SLC67A1-AS, EZR, CHPF2, DKK4, GPAA1, BRME1, SLC6A4, WNT6, SEMA6D, NAAA, NHLH1, PRR34, SLC13A3, PPIL6,
C11orf16, OR1F2P, POLR1E, TSPO2, EDN3, TRAPPC9, RGS6, CLCN2, CIDEA, GGT5, KCNA2, AP1B1, GPRC5B, GFUS, PNMT, GGTLC1, ERN2, CIDEC, TYRP1, RHOG, ADGRB1, IL1R2, PIK3C2B, OCA2, YIPF2,
DENND1C, SAMD4B, GPRIN2, NCR2, LUZP4, DPM2, KANSL3, TRPV4, AGO2, KRT83, CCDC57, HEYL, NTSR1, GUCY1B2, PDCD1, C1QL1, IL36R, PLA2G4A, PRSS22, DNAAF1, ABCG4, MTHFR, TRPC2, SLC22A8, NR2E1,
TSPAN1, GPR137, CST6, ADGRA3, FCGBP, CLUHP3, TFCP2L1, TAF6L, FASN, ADAT1, GPRC5A, FABP7, OXCT2, GPR173, VIPR1, ADM2, ADGRL3, CPLANE2, ZBTB24, GPR12, TEX13B, GJC1, HROB, MED9, PSKH1,
CLDN15, LOXL3, TGM5, WNT7A, KCNH4, VAPB, CRYBB1, APBA1, CD1B, BAG1, RPL30, PIGT, LINC01565, VWA7, RPS23, OPLAH, MALL, CLDN18, BUD23, IL18BP, YWHAB, GRIK5, POU2F2, COL17A1, RLBP1,
CLN6, BMP4, FRAS1, ALOX15B, EPN1, RUNX3, PYY, ESPN, CAMKV, RAB21, NKX2-5, ZNF816, GPR143, GRIN1, PFKFB1, DCHS2, KLK14, SLC22A14, SPINK5, DNAJA4, PTCH2, NOC4L, SHC3, CAPN3, KMT2D,
AQP2, CLBA1, GJA3, ABCA4, PRLH, CASR, LCN1, POLDIP2, NDOR1, TULP1, SGK2, DNAH6, PITX3, CCL22, ITGA10, AAAS, TRAF3IP2, NEK3, DENND6B, GRIA1, AGPAT2, MIA, CACFD1, HAAO, RNASE1,
GRM2, C6orf15, FKBP5, NECAB3, LORICRIN, LMX1B, MOXD1, CCL1, GDPD2, HLA-DOA, TOM1L2, KCNAB3, MAFG, CLDN11, ARTN, RTL8A, HIPK2, HS6ST1, CDCA4, PCDHA3, H2AC14, JPH2, SFRP1, STOM, ZNF8,
ALOX15, RASL10A, TTPAL, SLC13A2, LENEP, EEF1AKMT2, TMSB10, GP9, MYO1E, MT1F, RAB5IF, TSNAXIP1, ADAMTSL4, LRRC23, RAMP3, PTPA, ZNF358, PMS2P5, SLC17A5, ENDOU, ASAP1, CDKL2, SNCB, TAPT1, CRYBB3,
NPAS1, SLC66A1, KANK3, BAZ1A, CDSN, DRC4, DCUN1D4, ZNF562, BBLN, JMJD7, ATP4A, C3orf36, PMEPA1, MT1M, MKS1, INO80D, HEATR1, RUSF1, SIT1, RGS12, ADORA3, GPR37, HTR1B, SPAG4, CRYL1,
EMX1, DBNDD1, TPPP3, BTNL3, PPIEL, NFKBIE, FKBP6, IL17RC, IDUA, OSBPL7, RPS6KB2, RECQL5, PTPRB, FLVCR2, NOP14, APOBEC3C, PLEKHG6, IDH3G, RNF24, PEX2, RGS10, MAGT1, SCAMP2, LPCAT3, PSPN,
MELTF, CA7, AVPR1B, SMARCC1, FLRT1, CPM, PLXNB1, ARSD, KRT76, CACNA1E, AQP3, PPDPF, BCAS4, RBMS2, ZNF629, AVP, NUP188, TGIF2, ZNF3, PODNL1, CBR3, VILL, WIF1, ARR3, CRHR2,
SLC13A4

Decreased expression (288):
PCDHA2, PLCB4, TAS2R16, DGKB, CYP7A1, SNAP91, ZNF214, MROH9, SP4, TBCB, HTR2C, TRPC4, LMO7, CXCL9, ELF2, B3GALT2, GLT8D1, CTAGE1, PDZRN4, SEMG2, TLR8, CUL5, CCND1, ARHGAP6, ZNF302,
SCGN, ZNF345, CRNKL1, POLR3B, ATP1B4, GNRHR, LRP6, KCNB1, SCARF1, DGKI, CXCL10, MIA2, MMRN1, NR3C2, ZNF157, NAA50, SYCP1, NMBR, CMKLR2, GBP1, MORC1, NAP1L3, FGF7, PKD1, IBTK,
FGF12, SULF1, TXNL4B, PTTG1, RAG2, LRRC2, ZEB2, IAPP, DIAPH3, FPR2, CADPS, TRPC5, MACROH2A1, OLFML1, YARS2, IMPG1, TCEAL2, MAGEB3, KIAA0586, ZNF80, HTR2A, ABCA11P, RERGL, MYH8, RIMBP2,
RAI2, FAM13C, RRAGB, TMEM186, CAMTA1, H2AZ1, RAD21L1, APPL1, MYF5, FAM168A, ARGLU1, ZNF234, TYMS, ZNF571, CPEB3, MICU1, LRRC40, ZNF254, CDKN1B, TEX41, ADGRL4, NID2, IGSF6, PPP1R12A, ZNF668,
GPX5, HNRNPA3P1, MAGEA8, LUM, ECM2, PCF11, KIAA0408, TTC33, ZFP37, ECSIT, RGS3, LIG4, DRD1, KLHL20, CXCL11, PADI4, KRTAP4-7, HADHB, RAD17, PPFIA1, DFFB, FCHSD2, MGAT4C, SORL1, GZMK,
SGMS1, IL7, GABRA6, OR6A2, ZNF155, RIPOR2, OR2B2, CEP97, DNM1L, PTGFR, SLCO1B1, AZI2, PTTG3P, RBFOX2, DACT1, PCNX4, PHACTR1, SLC4A1AP, MTMR8, ADAM7, NUMB, APOBEC3A, CUL2, LASP1, ITGA1,
ZFX, LRRTM4, DNAJC28, THPO, TOPORS, SCGB1D1, CCNB1, SYN3, NBN, VPREB1, SERPINB1, SLC6A1, VGLL3, SHISAL1, NSUN7, DHFRP3, HIGD2A, SSX1, RAVER2, TLL1, ZNF780B, RSF1, RIT2, TRIB3, RPAP3,
ZFPM2, PRUNE2, IFNA16, NFASC, RNF19B, TCEAL4, CCDC121, BTN1A1, MEST, RACGAP1, CCDC28B, RALA, BAIAP2L2, HTR1F, ZNF695, LRRC14, UPF2, EIF2B1, MAP4K3, ZNF41, NID1, IL26, SLC35A5, LAG3, KIN,
EIF3D, NR1I2, NKAPD1, MAPK6, TENM4, LDLRAD4, MYRIP, PHOX2A, RAB1B, YRDC, GTPBP10, LCOR, CCL20, ZMIZ1, CEP72, KMT5B, PDS5B, RELN, KCNAB1, FOSB, ERBB4, JUNB, ZWINT, SLC22A3, FBXO4,
SPATA31F2P, IFNA5, TOX3, PDE10A, LRCH1, SETMAR, MAGIX, ZSCAN31, SLCO1B3, TRIM24, AOAH, ARID4A, IL15, LRIF1, FBXO28, FAM204A, USP48, DIAPH1, PITX2, TSPAN2, RFX7, BTC, APC, KNL1, TSBP1,
OR2W1, TBL1XR1, SLC34A1, RASA1, LIPG, GPR6, ARHGEF26, GLRA3, ADAM2, PRC1, WASL, LGR4, ENOX2, ANKRD34C, FKBP15, CHTOP, SNTB1, FOXA1, COL11A1, IL1RAPL1, PURG, CLCA3P, NLGN4Y, PIWIL1, PRRC1,
OTOR, BLZF1, JCAD, TPX2, RNASEH2B, THNSL1, HAS1, ZNF407, SRRM1, DESI1, MYT1L, ZNF492, APOA2
